Organism: Homo sapiens
Source: Harmonizome dataset LINCS L1000 CMAP Signatures of Differentially Expressed Genes for Small Molecules
Set type: small molecule perturbation
Association: gene-small molecule associations by differential expression of gene following small molecule perturbation
Measurement: gene expression by L1000 assay

Increased expression (119):
FN1, SERPINB5, USP7, CEACAM8, SH3BGRL, GSN, TCN1, CLP1, KLF10, KRT6B, S100A10, BCL2A1, BBX, ATP2B1, STK17B, SPON1, KRT6A, TRA2B, SOX4, CMTM6, KRT14, ADAMDEC1, ANKHD1, EMP1, MMP9,
IDS, NUP58, CLIC4, GREB1, CD59, PIK3R1, MMP7, HES1, IGLL1, CXCL14, CDKN1A, GPNMB, 1060P11.3, SERPINA1, DEFA4, ACTN1, ENPP2, P4HA1, STOM, KLF6, HIGD1A, HMGCS1, SRGN, MCL1, ARMC8,
SLC35F2, KLF4, MAP7, ING2, EREG, WIF1, ZFP36L1, EIF1AX, FASTKD5, RYBP, PRG2, RNF11, CD46, CD52, CD24, TGFBR2, KRT5, SFPQ, LCN2, TXNIP, ID4, THBS1, SGK1, LEPROT, ETS2,
GPM6B, MPO, USP1, ARPP19, NRIP1, CXADR, NUP98, UBE2N, RDH11, UGCG, EEF1A2, HOXB2, FBXO11, PRNP, DUSP2, FGFR3, QPCT, RGCC, IFRD1, OLFM4, CDKN2A, NTRK2, SDC2, PPP1R15A, VAMP3,
CXCL8, TWSG1, S100A9, SFN, EGR3, XIST, AKIRIN1, F11R, PELI1, F2RL1, ARG1, CAMP, BTG3, JAG1, CLC, MLF1, TACSTD2, GNA15, S100A8

Decreased expression (138):
- ABCA1 (ATP binding cassette subfamily A member 1)
- ABCC6 (ATP binding cassette subfamily C member 6)
- ABHD4 (abhydrolase domain containing 4, N-acyl phospholipase B)
- ABLIM1 (actin binding LIM protein 1)
- AKAP12 (A-kinase anchoring protein 12)
- AKAP9 (A-kinase anchoring protein 9)
- ANKRD10 (ankyrin repeat domain 10)
- ANKRD17 (ankyrin repeat domain 17)
- ANKRD28 (ankyrin repeat domain 28)
- ANKRD36B (ankyrin repeat domain 36B)
- APPBP2 (amyloid beta precursor protein binding protein 2)
- ASPM (assembly factor for spindle microtubules)
- ASS1 (argininosuccinate synthase 1)
- ASXL2 (ASXL transcriptional regulator 2)
- ATR (ATR checkpoint kinase)
- AVL9 (AVL9 cell migration associated)
- BAZ1A (bromodomain adjacent to zinc finger domain 1A)
- BPIFA1 (BPI fold containing family A member 1)
- BRCA1 (BRCA1 DNA repair associated)
- C1RL (complement C1r subcomponent like)
- C2CD2 (C2 calcium dependent domain containing 2)
- CD55 (CD55 molecule (Cromer blood group))
- CDC42BPA (CDC42 binding protein kinase alpha)
- CDK12 (cyclin dependent kinase 12)
- CDK14 (cyclin dependent kinase 14)
- CDK19 (cyclin dependent kinase 19)
- CDKN1B (cyclin dependent kinase inhibitor 1B)
- CEBPA (CCAAT enhancer binding protein alpha)
- CEMIP (cell migration inducing hyaluronidase 1)
- CEMIP2 (cell migration inducing hyaluronidase 2)
- CEP170 (centrosomal protein 170)
- CEP55 (centrosomal protein 55)
- CFB (complement factor B)
- CMAHP (cytidine monophospho-N-acetylneuraminic acid hydroxylase, pseudogene)
- COA3 (cytochrome c oxidase assembly factor 3)
- DHRS2 (dehydrogenase/reductase 2)
- DIXDC1 (DIX domain containing 1)
- DMXL2 (Dmx like 2)
- DST (dystonin)
- EDRF1 (erythroid differentiation regulatory factor 1)
- ELMO1 (engulfment and cell motility 1)
- FAM216A (family with sequence similarity 216 member A)
- FBXW2 (F-box and WD repeat domain containing 2)
- FCGR1BP (Fc gamma receptor Ib, pseudogene)
- FOLR1 (folate receptor alpha)
- FOXD1 (forkhead box D1)
- GATM (glycine amidinotransferase)
- GLS (glutaminase)
- GOLGA8A (golgin A8 family member A)
- GOLGA8H (golgin A8 family member H)
- GSAP (gamma-secretase activating protein)
- HOXC6 (homeobox C6)
- IBTK (inhibitor of Bruton tyrosine kinase)
- IGHD (immunoglobulin heavy constant delta)
- IGKC (immunoglobulin kappa constant)
- IGKV1-5 (immunoglobulin kappa variable 1-5)
- IGLV2-23 (immunoglobulin lambda variable 2-23)
- IRS2 (insulin receptor substrate 2)
- KIF14 (kinesin family member 14)
- KRIT1 (KRIT1 ankyrin repeat containing)
- KRT7 (keratin 7)
- LACTB2 (lactamase beta 2)
- LAMB1 (laminin subunit beta 1)
- LGALS8 (galectin 8)
- LOC100272216
- LPCAT1 (lysophosphatidylcholine acyltransferase 1)
- LYST (lysosomal trafficking regulator)
- MACF1 (microtubule actin crosslinking factor 1)
- MBNL2 (muscleblind like splicing regulator 2)
- MED13 (mediator complex subunit 13)
- METTL3 (methyltransferase 3, N6-adenosine-methyltransferase complex catalytic subunit)
- MXRA7 (matrix remodeling associated 7)
- N4BP2L1 (NEDD4 binding protein 2 like 1)
- N4BP2L2 (NEDD4 binding protein 2 like 2)
- NAV2 (neuron navigator 2)
- NEFL (neurofilament light chain)
- NMT1 (N-myristoyltransferase 1)
- NOC3L (NOC3 like DNA replication regulator)
- NREP (neuronal regeneration related protein)
- NUP62 (nucleoporin 62)
- OBSL1 (obscurin like cytoskeletal adaptor 1)
- PAN2 (poly(A) specific ribonuclease subunit PAN2)
- PDS5A (PDS5 cohesin associated factor A)
- PFKP (phosphofructokinase, platelet)
- PHIP (PHIP subunit of CUL4-Ring ligase complex)
- PIKFYVE (phosphoinositide kinase, FYVE-type zinc finger containing)
- PLAAT3 (phospholipase A and acyltransferase 3)
- PLAAT4 (phospholipase A and acyltransferase 4)
- PLAC8 (placenta associated 8)
- PLCB1 (phospholipase C beta 1)
- PLEKHA5 (pleckstrin homology domain containing A5)
- PLS1 (plastin 1)
- PMS1 (PMS1 homolog 1, mismatch repair system component)
- POLG2 (DNA polymerase gamma 2, accessory subunit)
- POT1 (protection of telomeres 1)
- PPARG (peroxisome proliferator activated receptor gamma)
- PPFIBP2 (PPFIB scaffold protein 2)
- PPP1R10 (protein phosphatase 1 regulatory subunit 10)
- PROM1 (prominin 1)
- PUS7 (pseudouridine synthase 7)
- RAB29 (RAB29, member RAS oncogene family)
- RALGAPA1 (Ral GTPase activating protein catalytic subunit alpha 1)
- RAP1GAP (RAP1 GTPase activating protein)
- RBM15B (RNA binding motif protein 15B)
- RBPMS (RNA binding protein, mRNA processing factor)
- RETREG1 (reticulophagy regulator 1)
- RNF128 (ring finger protein 128)
- RPL31 (ribosomal protein L31)
- RXYLT1 (ribitol xylosyltransferase 1)
- SENP6 (SUMO specific peptidase 6)
- SETX (senataxin)
- SLC2A6 (solute carrier family 2 member 6)
- SMARCA1 (SNF2 related chromatin remodeling ATPase 1)
- SPATS2L (spermatogenesis associated serine rich 2 like)
- SPG11 (SPG11 vesicle trafficking associated, spatacsin)
- STAR (steroidogenic acute regulatory protein)
- TARBP1 (tRNA guanosine 2 -O-methyltransferase TARBP1)
- TASOR (transcription activation suppressor)
- TBC1D31 (TBC1 domain family member 31)
- TCF12 (transcription factor 12)
- TENM1 (teneurin transmembrane protein 1)
- TFPI2 (tissue factor pathway inhibitor 2)
- TIA1 (TIA1 cytotoxic granule associated RNA binding protein)
- TIMM9 (translocase of inner mitochondrial membrane 9)
- TNFSF10 (TNF superfamily member 10)
- TOM1L1 (target of myb1 like 1 membrane trafficking protein)
- TRIP6 (thyroid hormone receptor interactor 6)
- TRMT13 (tRNA methyltransferase 13)
- TSEN2 (tRNA splicing endonuclease subunit 2)
- TTC28 (tetratricopeptide repeat domain 28)
- UBE3C (ubiquitin protein ligase E3C)
- UPF3A (UPF3A regulator of nonsense mediated mRNA decay)
- VCAN (versican)
- VPS13B (vacuolar protein sorting 13 homolog B)
- VPS13C (vacuolar protein sorting 13 homolog C)
- ZMIZ1 (zinc finger MIZ-type containing 1)
- ZNF451 (zinc finger protein 451)
- ZNF638 (zinc finger protein 638)

Gene list: BRD-K58853583_-666_HEPG2_6.0_h_10.0_um
